Gene set: CPC001 HA1E 6H-lylamine hydrochloride-10.0
Species: Homo sapiens
Database: Enrichr library LINCS L1000 Chem Pert
Set type: genes differentially expressed after treatment with a drug or compound
Resource: https://clue.io/

Up-regulated or higher (65):
ABCA6 ADAMTS7 ALDH7A1 AP3S2 AQP1 BATF CA12 CA4 CALU CAPNS1 CCDC144A CENPS CIB2 CIZ1 CLIP1 CLPX CLTA COCH COIL COL1A1 CROCCP3 CTF1 DCAF11 DCSTAMP DHRS2
DOCK9 DSG2 DSTNP2 DTNB EIF1AX EPHA7 EPS8 FAM149B1 FN1 GNA15 HDAC6 IDH2 INVS ITGA2B ITGB3 ITPK1 ITPR1 KDM4C KIAA0319L LILRA6 NAXD NOTCH1 NPBWR2 NR2F6 NTRK2
OGT PLS1 PMP22 PMPCA PNLIPRP2 PPP1CA PSMD10 PTK2B RARB RENBP RFC5 RNF34 ST3GAL6 WDR26 YRDC

Down-regulated or lower (29):
ACRV1, ARID1A, BAP1, BEX4, BNC2, CALM1, CCHCR1, CCNC, CD44, CDC40, CEP135, CFLAR, CHL1, CHRNA5, COG7, COLGALT2, CROCC, CXCR3, DDX28, DRAP1, EPB41L1, GJB3, LMF2, MPC2, MYO1F,
RGS2, SLC27A3, TSKU, UBE3C
